Organism: Homo sapiens
Source: Harmonizome dataset LINCS L1000 CMAP Chemical Perturbation Consensus Signatures
Set type: small molecule perturbation
Association: gene-small molecule associations by differential expression of gene following small molecule perturbation
Measurement: gene expression by L1000 assay

Increased expression (253):
PMM2, CEP70, YAP1, CD1E, RASIP1, MZF1, ZNF345, PIH1D1, SPINK2, FAIM, PPP3R1, DDO, CNGA3, TEK, MYCT1, AZGP1P1, EMCN, COG2, CD1B, SAC3D1, PAX6, SLC1A2, SAP30L, SH2D1A, COL4A1,
PLAAT2, ALPK3, CPLANE1, SLC28A2, VANGL1, ZNF544, RUNX2, LZTFL1, NOP10, MYT1L, ICAM2, HTRA1, ZNF385D, SCO2, NT5M, ZSCAN5A, PTPRM, SULT1E1, CAB39L, STXBP2, CD3D, SLCO2A1, AQP4, PRMT8, HOXA3,
KCNIP1, ADM, BMP6, LINC01260, CCDC15, DNAJC15, ADCY8, PARP2, AQR, TRAT1, RAB32, MAP3K7CL, TSHR, FMO3, ERG, HCRTR2, FLT1, FYB1, MAST4, PRKAR1B, FAM90A1, COBLL1, TESPA1, KDR, ASTN1,
VAMP5, ZNF500, PDE8B, SPRING1, GPR4, METTL22, NUSAP1, TTPA, RPA4, APOBEC1, COX6A1, PLXNA2, ITGA1, TCTN1, CHI3L2, NIN, MTMR12, PRG2, UBAC1, COPE, PRDX2, WNT8B, CNTNAP2, PXDC1, ACTR5,
EDIL3, OIP5, SLCO1C1, AMOT, ISG15, SLC28A3, LGI1, PFDN1, JCAD, ERBB4, PPARA, HOXA5, HAT1, HHIPL2, CYP11B1, HES2, MAN2A1, CFL1, LDAF1, NDST3, LCK, HIRA, DAD1, TPD52L2, ARL5A,
TRADD, TENM1, CD28, RNASE2, AZU1, RAB6B, ABHD8, AQP3, CRYBA1, ITFG1, NPEPL1, PHOX2B, ADGRF5, ITPR2, USP19, SNTG2, ZNF271P, PTPRB, CYP20A1, CSTA, MGAT4C, ZNF93, DOLPP1, CAPN9, ESM1,
SMYD3, TIMM44, HOXA7, JMJD4, MZB1, TP53AIP1, ARF3, ODAM, ARMCX4, TAL1, PREPL, LRAT, VAMP8, CDADC1, FSTL4, SPEG, ALK, CENPBD2P, KRT38, LTBR, ZNF408, KRT16, MRPL46, NQO2, AAK1,
CD3G, CDKN2A, P2RY1, ABLIM1, ABCD2, SEC61G, GJA1, CRLF1, ZNF484, FAM120C, EZR, ZNF668, RAPGEF4, CD1A, ACP1, FLT4, TCEAL9, GRK5, GDNF, TOP1, VPS37B, DBP, NUFIP1, PEX26, ACSBG1,
MCAT, ASMT, ZNF12, LY6G5C, HLA-A, DNAJA1, LYZ, FZD4, PLVAP, CTNND1, GNPAT, QPCTL, ARHGDIB, SCN3A, GPR32, SLC33A1, LINC00474, HOXA4, ZNF148, IQCH, ATG16L1, ZNF34, PTOV1, COL4A2, CHGB,
FOXE1, GNAQ, RGS5, XK, CD5L, DSG2, KIAA1614, NOP2, NAGPA, SCNN1D, PLN, OCEL1, NECAB2, DNAH6, CEP295, DYNC2I1, MEIS2, HYAL1, CCDC88C, DR1, PGF, TBX4, LRP2, CORO1A, TSPAN2,
NR2E1, ZNF362, DSTN

Decreased expression (237):
USP22, CD19, BLMH, ZCCHC24, PLAGL1, IGFBP4, CLEC2D, LPGAT1, FMO1, MUC5B, APPBP2, SEMA4D, PTDSS1, MSRA, NFYC, HLA-DMA, TCL1A, PLPP2, EBNA1BP2, HEATR6, RRAS2, TDP1, PCDHGA9, PLAU, POPDC3,
PCYOX1L, SEPTIN11, KHDRBS1, CEP15, SCML2, FAT4, CSNK2B, ARNT, ADCY3, PREP, FBL, LAMB1, CPOX, RTL8A, SEMA3C, CLK2, NSF, KIF5C, SMCHD1, SAV1, CEP250, NUP93, HLA-DRB1, COLEC12, ALDOC,
GHR, KIF21B, IMPDH2, B4GALT5, LSAMP, LBR, TSPAN8, MYRF, MMP19, SETDB1, UNC119, HLA-DPA1, AFG3L2, SNHG32, SUN2, KLHL41, CMAS, CLEC11A, MCTP2, GLDC, CPNE3, LMTK1, FCMR, TRIM33, CTSD,
SLC9A7, TMX4, H3-3B, CCNI, SERPINA6, FCGR2B, TRIP10, KANK2, NAAA, FGGY, WDR91, HARS2, SP140, RALB, HSP90AB1, ANKRD10, MXRA5, SMNDC1, CDKN1B, TSPAN14, PKLR, URI1, ISLR, GPR171, AOC1,
CACNA1G, CHRDL1, PLA2G2A, DHPS, LAMP1, PIK3CD, CRLF3, ZNF451, SNX24, STMN1, MROH7, SYNE3, OPA1, TUBA1A, ABCA5, GNB5, MYH3, GJB1, SEMA3A, EIF4A2, CTF1, STK38, CFH, SOX10, MFAP4,
ACSM3, SCAMP3, NF2, NASP, CEACAM21, CAV3, SLIT2, JAK1, PSMG1, ATP1B1, RBL1, GAA, FKBP9, KLRK1, PARP1, SRPX, NFE2L3, TTC19, PCCA, GAS7, FXYD1, ZFYVE16, R3HDM2, SMARCC1, HNRNPDL,
THAP9-AS1, RGL1, ARPC1B, LACTB2, SACS, STX16, BACH2, NHS, THG1L, PLEKHA6, MAGEA3, NUCKS1, CLN8, NAP1L1, MME, SLC35B1, ALDH1A3, C14orf93, CXCL12, SRD5A1, ANGEL1, KLK6, GPR137, CSN2, HLA-DRB6,
APOD, GAGE1, MAGEA12, HABP2, PRRG3, TOP2A, EVC, HNRNPH3, TNNI2, AGO1, KPLCE, PZP, PRKD1, PIGN, CRP, HS2ST1, DDX52, CD22, DZIP1, EIF3F, HADHA, DMBT1, SYNRG, FHOD3, EFNA5,
MYH8, HLA-DRA, SLC6A2, MPZ, TPP2, CAPN3, HDAC1, BECN1, TOB1, CDC25B, SLC36A1, KCNH4, TBC1D5, SMARCE1, CD248, POTEKP, ALDH9A1, CLUL1, DENND4B, RASAL1, USP46, CCL13, C11orf21, MTHFD2, PCNX4,
CSF2, H2AC25, PCBD1, ANP32B, ECPAS, CD209, BAZ2B, TPM3, ANXA7, NRDC, TOMM34, CEP192

Set: BRD-K32259584
